Organism: Homo sapiens
Source: Enrichr library RNAseq Automatic GEO Signatures Human
Set type: genes differentially expressed between conditions of a GEO RNA-seq study

Up-regulated or higher (250):
UBE2Q2, RNF182, PLCH1, SLC25A39, TEX19, RHOBTB3, SLC39A10, ARMCX3, RILPL2, EPB42, RAB8B, TMEM154, OGA, ALOX5AP, PAN2, ADARB2, TENT5A, EIF3E, ZNF32, BST2, RASSF4, HMGCS1, ATP5F1B, RHOQ, HBG2,
WASHC3, NCF2, LCP1, PAPLN, TENT5C, ARRDC3, SASH3, TRBV2, STXBP6, LIPA, PFKFB3, GMPR, TRBV7-3, NCKIPSD, OSBP2, AC104389.1, ZFP36L1, CKB, SERPINA1, ATP8B4, MNDA, VAT1, MTHFD2, TMEM59, PELI2,
PPP1R16B, IFIT1B, NAA11, FCGR2C, PTPRC, FAM162A, POLR1F, LRRFIP2, CCNY, SRGN, SNX3, CA1, TASL, PEX3, TAGAP, CMBL, RMND5A, SARAF, LMBRD1, TUBB2A, ANK1, SNX10, ERO1A, TMOD1, FCGR1CP,
MTCO1P4, EIF1, DUSP9, CD52, FKBP8, GBE1, PROS1, IL7R, FTL, OCIAD1, B3GNT2, CYP51A1, PDZK1IP1, EME1, ATF4, PGCKA1, CCDC69, FADS2, PER1, PHOSPHO1, SYPL1, TRBV20-1, SAMTOR, CD68, LSP1,
RIOK3, FAM120AOS, ADIPOR1, FSTL5, MAGED2, LL0XNC01-221F2.2, NAMPT, CANX, NEK7, PLB1, MINDY2, ADAP2, HBA1, TYROBP, ENTPD1, WSB1, CSTB, BSPRY, SNX5, NRN1, CXCL8, TMEM273, GABARAP, PRKCD, PSMD5,
JUN, CCL3L3, LGALS1, FYB1, MVD, ZFP36, NPM1, LIMS1, MSMO1, C3AR1, NR4A3, PTGS2, LONP1, HBM, TMEM170B, TRIM58, TENT4A, TET1, IDI1, CCL4L2, FCGR2A, TRBV13, NOC3L, NCOA4, RGCC,
PTGER4, IL1RAP, PPA1, LAPTM5, SEC24C, BPNT1, NLRP1, RRAGC, YPEL3, LXN, TRIB2, ATP6V1E1, SIRPB1, LPIN2, AHSP, PGK1, DMTN, KRT1, MYL4, TNNT1, BLOC1S6, FBXO7, CHSY1, RNF144A, CCL5,
SLC4A1, IFI27, COX15, ALOX5, TXNIP, MXI1, PPP1R3B, OPTN, HEMGN, GPR132, AK4, HBA2, TRBJ1-4, HK3, SLA, POLR1D, S100A9, SNAP23, HBG1, LRRC75A, SLC2A1, LOX, CAND1, GPR65, BCL2L1,
CTSB, ZBTB21, PALM, PTPN22, HMGB2, ALAS2, ATAD5, UBE4A, QPRT, MLLT3, SCD, HIC1, SLC23A2, HBB, RAPGEF6, GBP2, ITGA2B, BNIP3P41, COX17, EDC3, FCGR1A, FCGR1BP, HCST, SELENBP1, STC2,
GTSF1, ARLN, S100A8, C18orf54, CENPH, MDH1, ZNF581, SELPLG, LINC03040, PDE4D, HMGCR, C3orf86P, ATOSB, ALDH1L2, TMC5, TRIB3, HPS4, TRBV7-2, C3, NR3C1, CAMK2D, SSBP2, SPAG9, MIMS1, SLC43A3

Down-regulated or lower (250):
DYNLL2, ABTB2, PSMD11, TBC1D16, C2CD3, SLC25A35, SDR39U1, LRRC8D, ERG, HPDL, CPNE2, INCENP, FAM219A, DIS3L, CRTC1, GIGYF1, DGKG, SPRING1, DOT1L, NSUN5P1, MRM1, TULP3, CTSD, ADA2, CERKL,
REX1BD, AKAP1, ENC1, ATP2A3, RAPGEF3, CYP2U1, CHST14, ITPKA, MARVELD1, NHERF1, ZFP41, FGB, SCNN1D, CSF3R, TEN1, ARPC3, POLR3K, CHST12, GPA33, CMPK2, CLUH, STYXL2, MIR1915HG, NIPAL2, PPCS,
SIX5, SLC27A4, UNCX, ARHGEF2, TUBG1, PIEZO1, KCNC4, ERLIN2, VAV2, CLEC12A, TSPAN14, EGFL7, STAG3L3, HCFC1, HGSNAT, UCK2, TGFBI, TCAF1, GRK2, KIT, IFT57, APOB, CDKN2A, ST8SIA4, TPO,
RAI1, QTRT1, UNC5B, KCNJ11, ASAP3, ZFAT, DOLK, E2F1, LRFN4, ABCC8, ZDHHC13, FAM90A2P, MAPKAPK2, UBASH3B, CD48, ESRRA, SYNGR1, NRGN, TPM4, ALDH1B1, TLE5, APOA2, CRK, ULK3, FJX1,
SCN1B, PSMD2, PILRB, DRAM1, STT3B, STEAP3, NAGLU, MTCH1, ASPNAT, AKR1A1, SAMSN1, DYNLT1, VPS9D1, WIPF1, OGFOD3, DAGLB, NBEAL2, P2RY8, CD200, PRSS21, EMB, PARP8, MIGA2, POGLUT3, FCHSD2,
HYOU1, ARMC5, RPS6KA4, CYB561, BAALC, TUT4, TMEM250, NPR3, RNF220, TLK1, ENTREP2, DUSP6, AMBP, SIGLEC17P, TNFRSF21, ZNF804A, LRRC37A3, CENPF, NRP2, SMG1P7, NFIC, NOP9, CCAR2, OAF, CXXC1,
STAG3L1, RBP4, STAT5A, GOLGA8N, LIMK1, EOGT, TSC22D2, DEAF1, WDFY2, CHST11, FBXO43, CBX5, CMC4, RGS12, ATP1A1, TMEM217, SPTBN1, TRPM2, CMTM1, LOXL3, VAC14, IGFBP7, FGA, HEG1, ZMAT3,
LRRC14, KCNQ5, ANKRD13D, STK38, COL4A5, LAMB3, MAPK14, SHANK1, KIAA0930, RAP1GAP2, CCDC92, MGAT4B, AFP, RPS6KL1, ATP13A2, TRIB1, PEG10, PDF, SNAP25, FAM120C, EML6, AOX2P, SLC38A10, DOK3, KDM2A,
IL17D, NTN1, TYSND1, GJA1, SLC33A2, AC013461.1, MT-ND2, LRRK1, PRDM4, CASP3, RABL6, NECTIN2, ITGA4, CDKN1A, VANGL1, JADE2, CAMK2N1, SETD1B, GSR, AVPR2, BICD1, ECE1, CYBA, SPINDOC, PIM1,
SCRN2, ALDH5A1, PPP6R1, TF, DNPH1, NID1, P3H1, CBX1, VSIG2, BMP1, POU6F1, CD247, RALGPS1, LIN28B, GPC3, ZDHHC24, SCPEP1, SLC71A3P, WIZ, DOK1, B4GALT6, MYO5A, SLC16A2, ALB, GRK6

Gene set: Aml1-Eto Fusion F-Circae Kasumi-1 GSE125043 1
Study: GSE125043
